Set: BRD-K27775808
Species: Homo sapiens
Database: Harmonizome dataset LINCS L1000 CMAP Chemical Perturbation Consensus Signatures
Set type: small molecule perturbation
Association: gene-small molecule associations by differential expression of gene following small molecule perturbation
Measurement: gene expression by L1000 assay

Increased expression (82):
EGR1, NSDHL, GLB1, INSIG1, LSS, MSMO1, FDPS, ALDOC, DHCR7, CYP51A1, FDFT1, SCD, HMGCS1, MVD, IDI1, LDLR, SQLE, PORCN, ERG28, MVK, TM7SF2, RAC2, ELOVL6, C7, HSD17B7,
TEX41, PIK3C2A, FADS1, MICA, TRPV2, SLC25A14, ZDHHC6, P2RX5, CAST, ATP6V0D1, SC5D, ITGAE, PNPLA3, FGF6, CDC25B, HMGCR, ELK1, TAF1, SLC2A6, TFAP2B, SLC38A7, CYP17A1, IDH3G, CDK5R1, RAB3A,
CDHR1, TAPT1, SEC14L4, IL21R, ZNF394, KIF14, DHCR24, SEMA3C, RAPSN, PAX5, EOLA1, PNMT, PRSS21, DSTYK, CRTC1, TCEAL4, PFKFB4, UAP1L1, IDI2-AS1, UROS, DUSP2, HOXD13, MFSD12, EOLA2, P2RX6,
ACACA, SREBF2, ACSL1, LEP, AMHR2, DDN, P2RX7

Decreased expression (53):
TNFRSF21, NFKB2, BCL6, GADD45B, MAP3K8, CPQ, DENND3, FGFR3, MAP7, IMPA2, HIVEP2, NUP153, RPH3AL, ELF2, ARHGAP44, FCGRT, CDC14B, PDE4D, GVINP1, BAIAP2L2, SLC7A2, ICAM1, RRH, UBE3C, PRIM1,
IL6R, SOD2, MED13L, ELAVL2, TTC17, CATSPERB, FANCE, UQCRB, SDC2, RBKS, CDHR2, DENND2A, BMP2, SUMO4, RAP1GAP2, THBD, RYR1, CTNND2, ZBTB10, LRRC1, NEK4, CCL2, AURKB, FAM169A, BIRC3,
SNHG14, FRZB, CACNA1D
